Organism: Homo sapiens
Source: Harmonizome dataset Tahoe Therapeutics Tahoe 100M Perturbation Atlas
Set type: drug perturbation
Association: gene-drug perturbation associations by differential expression of gene following drug perturbation
Measurement: gene expression by RNA-seq

Increased expression (100):
- SLC2A3 (solute carrier family 2 member 3)
- SPAG9 (sperm associated antigen 9)
- FXR1 (FMR1 autosomal homolog 1)
- NUP58 (nucleoporin 58)
- ERO1A (endoplasmic reticulum oxidoreductase 1 alpha)
- WAC (WW domain containing adaptor with coiled-coil)
- TFG (trafficking from ER to golgi regulator)
- NAP1L1 (nucleosome assembly protein 1 like 1)
- DSCAM (DS cell adhesion molecule)
- ECT2 (epithelial cell transforming 2)
- RNF145 (ring finger protein 145)
- NAMPT (nicotinamide phosphoribosyltransferase)
- SDC4 (syndecan 4)
- HSPA8 (heat shock protein family A (Hsp70) member 8)
- TNPO1 (transportin 1)
- SNX14 (sorting nexin 14)
- LRRFIP2 (LRR binding FLII interacting protein 2)
- HSP90AA1 (heat shock protein 90 alpha family class A member 1)
- INSIG1 (insulin induced gene 1)
- SET (SET nuclear proto-oncogene)
- CUL3 (cullin 3)
- EIF4A2 (eukaryotic translation initiation factor 4A2)
- QKI (QKI, KH domain containing RNA binding)
- HELZ (helicase with zinc finger)
- SREK1 (splicing regulatory glutamic acid and lysine rich protein 1)
- YWHAG (tyrosine 3-monooxygenase/tryptophan 5-monooxygenase activation protein gamma)
- XPO1 (exportin 1)
- CCNL1 (cyclin L1)
- NPM1 (nucleophosmin 1)
- DDIT4 (DNA damage inducible transcript 4)
- MORF4L1 (mortality factor 4 like 1)
- MATR3 (matrin 3)
- RHEB (Ras homolog, mTORC1 binding)
- HSP90AB1 (heat shock protein 90 alpha family class B member 1)
- HSPA9 (heat shock protein family A (Hsp70) member 9)
- KDM6A (lysine demethylase 6A)
- TENT2 (terminal nucleotidyltransferase 2)
- WSB1 (WD repeat and SOCS box containing 1)
- NUP153 (nucleoporin 153)
- COLEC11 (collectin subfamily member 11)
- PRRC1 (proline rich coiled-coil 1)
- CHD1 (chromodomain helicase DNA binding protein 1)
- ANKRD37 (ankyrin repeat domain 37)
- CXCL8 (C-X-C motif chemokine ligand 8)
- PPP1CB (protein phosphatase 1 catalytic subunit beta)
- SRP54 (signal recognition particle 54)
- HNRNPU (heterogeneous nuclear ribonucleoprotein U)
- ZNF292 (zinc finger protein 292)
- WDR43 (WD repeat domain 43)
- PAPOLA (poly(A) polymerase alpha)
- CTNNB1 (catenin beta 1)
- FAM13B (family with sequence similarity 13 member B)
- TRA2A (transformer 2 alpha homolog)
- BHLHE40 (basic helix-loop-helix family member e40)
- MARCHF6 (membrane associated ring-CH-type finger 6)
- GFPT1 (glutamine--fructose-6-phosphate transaminase 1)
- PDCD6IP (programmed cell death 6 interacting protein)
- TOP2B (DNA topoisomerase II beta)
- PCBP2 (poly(rC) binding protein 2)
- UBR5 (ubiquitin protein ligase E3 component n-recognin 5)
- COPA (coat protein complex I subunit alpha)
- GLS2 (glutaminase 2)
- ANXA5 (annexin A5)
- GARS1 (glycyl-tRNA synthetase 1)
- TMEM41B (transmembrane protein 41B)
- CRY1 (cryptochrome circadian regulator 1)
- DIAPH1 (diaphanous related formin 1)
- KMT2E (lysine methyltransferase 2E (inactive))
- EPB41L2 (erythrocyte membrane protein band 4.1 like 2)
- TEX10 (testis expressed 10)
- ATXN2L (ataxin 2 like)
- PPP3R1 (protein phosphatase 3 regulatory subunit B, alpha)
- PJA2 (praja ring finger ubiquitin ligase 2)
- EIF4B (eukaryotic translation initiation factor 4B)
- STRN3 (striatin 3)
- HSPA5 (heat shock protein family A (Hsp70) member 5)
- UBA6 (ubiquitin like modifier activating enzyme 6)
- OGA (O-GlcNAcase)
- SNX2 (sorting nexin 2)
- SOD2 (superoxide dismutase 2)
- CNOT1 (CCR4-NOT transcription complex subunit 1)
- AHCTF1 (AT-hook containing transcription factor 1)
- USP37 (ubiquitin specific peptidase 37)
- MEF2A (myocyte enhancer factor 2A)
- KMT2C (lysine methyltransferase 2C)
- HOOK2 (hook microtubule tethering protein 2)
- ITCH (itchy E3 ubiquitin protein ligase)
- HSPA4 (heat shock protein family A (Hsp70) member 4)
- INSIG2 (insulin induced gene 2)
- MAP3K2 (mitogen-activated protein kinase kinase kinase 2)
- OGT (O-linked N-acetylglucosamine (GlcNAc) transferase)
- HDAC2 (histone deacetylase 2)
- MMAB (metabolism of cobalamin associated B)
- TM9SF2 (transmembrane 9 superfamily member 2)
- FAM13A (family with sequence similarity 13 member A)
- BAZ1B (bromodomain adjacent to zinc finger domain 1B)
- TTK (TTK protein kinase)
- PUM2 (pumilio RNA binding family member 2)
- RIMKLB (ribosomal modification protein rimK like family member B)
- LOC102724023 (glutamine amidotransferase class 1 domain containing 3B)

Decreased expression (100):
GAPDH, VIM, IMMP2L, SMYD3, ZBTB20, IGFBP3, OSMR, DST, TAS2R14, ATM, TMSB10, PITPNC1, SLC38A2, TPT1, USP34, BASP1, CD44, PHLDB2, LOC112694756, TBC1D8, MBD5, FMN1, NF1, NAV2, DPYD,
ABL2, SEMA3A, NALCN, RAD51B, BCAR3, ACTG1, N4BP2L2, ERC2, FNDC3B, EXT1, GOLGA4, FNIP1, PRRC2C, ARHGEF28, SCAPER, EIF5B, ZBTB38, GPHN, SRGAP1, TGFBR2, EXOC4, MACF1, MYO9A, AKAP12, BPTF,
THSD4, SEMA3C, HMGA2, LPP, MAP3K20, PRH1, GOLGB1, ZC3HAV1, AFF4, DIAPH3, FBXL7, EIF2S2, NBEA, ATF7IP, VCL, BICD1, ZSWIM6, YBX3, AK1, RANBP17, ANKRD28, ITGA2, PDE4D, SVIL, ZC3H12B,
ASH1L, ANO6, IGF2BP3, BCAS3, RNF213, RPS6, EPAS1, MON2, PHF14, METTL15, AHNAK, WWTR1, STAU2, RSF1, MAPKAP1, RIN2, FBXL17, CRIM1, CUX1, CENPF, RPLP1, NEDD4L, ASPM, ZMYND8, TBC1D5

Gene set: Asciminib_SW 1271
Asciminib perturbation in SW 1271 cell line (Tahoe Therapeutics)
